Set: Mapping Allelome Tissue-Specific Allelic GSE75957 1
Species: Mus musculus
Database: Enrichr library RNAseq Automatic GEO Signatures Mouse
Study: GSE75957
Set type: genes differentially expressed between conditions of a GEO RNA-seq study

Up-regulated or higher (249):
Ckap5, Snrpd1, Lars2, Ndufb5, Pign, Rps29, Rpl26, H1f2, Rpsa, Gm43498, Gm18422, Yme1l1, Washc4, Dynlt1b, Naca, Sct, Serpinb6b, Uba6, Serpinb9g, H3c1, H2bc6, Arhgap5, H2ac22, Tmsb4x, Gm43960,
Aprt, Rpl37rt, Rpl10a, H2ac10, Arap2, Stag2, Gm28437, Rpl35a-ps4, Gm37102, H2bc12, H3c2, GM21962, Pik3c2a, Zfp644, Zfp488, Actb, Slirp, Nup155, Gm42669, Atp5mj, Lnpep, Lrba, Zfp638, Tubb4b, Mrpl54,
Dbi, Rpl35a-ps3, H2ac11, Rpl32, Gm21244, Rpl7, Rc3h2, Rhox6, Mdn1, Cct5, Rpl27a, H4c9, AC132444.6, Ednrb, Uqcrb, Ca2, Rpl36a, Tmf1, Elob, Lrrtm2, Atp5me, H2ac19, H4c16, Rps27l, Arrdc3,
Ahctf1, H2bc4, S100a6, Cox6b1, Mtrnr2l7, H4c14, Rbm15, Rpl18a, Uba52, Gm6480, Ube3a, Lgr4, H4c17, H4c8, Rps25-ps1, Gm10243, H2ac20, Rps23, Rpl13, mt-Nd3, Ptpn4, Rpl35rt, Rpl17-ps8, Rpl35a-ps2, Gm42785,
Brca2, Gm13772, Snrpe, H2ac7, Rpl35a-ps6, Lcor, H2bc21, H3c3, Uqcr11, H2bc8, Gm37515, Gm44715, Cycs, Mgst3, Ahnak, B3galt2, Gm2223, Gm21769, Rps24, Atp5mf, Gm6485, Rpl38, Dmxl1, Rpl21, Tcf20,
Ascc3, Gm42927, Rps28, Rpl36a-ps3, Jade3, Nlrp12, Rps3, Birc6, Gm10073, Rpl39, Zbtb44, Prune2, Myo9a, Taok1, Rps6, H1f5, Rps18-ps3, Ccser1, Creb5, Cyp17a1, Zkscan1, Ndufb9, Knl1, Usp9x, H2ac25,
Parg, H1f1, Efr3a, Eef1d, H2bc3, GM21897, Rpl41, Rpl8, Gm7206, Rpl34-ps1, Brwd1, Csde1, Rpl37a, Myl6, Atp5mk, Pikfyve, Klhl13, Rps12-ps10, Ppia, Rpl14, Rpl15, H4c6, Rpl17, Gm11960, Eef1a1,
Rrn3, Psmb6, Tram1, Rps12-ps3, Fam236f, H3c7, Rps21, Cox6c, Rpsa-ps2, Gm17132, Abi2, Gm14586, Ccdc107, Nsd1, Rlim, Cox7a2, Stag1, GM11518, H1f3, Krt18, Cox7b, Armc2, Cpa6, Phip, Dpysl2,
Cop1, Btaf1, Flna, Ndufb4, Rpl36-ps12, Sp3, Prex2, Vps13a, H2bc18, Gm45038, H2ac15, Fgd4, Prkdc, H4c4, Macf1, Hspa8, Gm6136, H2ac13, Tomm7, Cox5b, Rps12-ps4, Alms1, Smchd1, Gpx4, Cox7c,
Wdr1, Mrpl52, Wnk3, Mrpl23, Rps18, 9930111J21Rik2, Rpl5, Gm14391, Cox8a, Gm17131, Rpl37, H1f4, Klhl11, Gm44578, Gm9794, Rps2, Smarca5, Gm16477, Ccdc88a, Rif1, Ranbp2, Atp5po, Nbeal1, Utp14b

Down-regulated or lower (250):
2310022B05Rik, 2900026A02Rik, Acadl, Ace, Acin1, Actn4, Adgrg1, Adrb1, Aebp1, Agrn, AI661453, Anapc2, Anp32b, Anxa11, App, Arf3, Arhgef1, Atf1, Atp1b1, Atp6v0c, Atxn2l, Bahd1, Baz2a, Bkgd, Brd3,
Brd4, Brpf3, C1qtnf6, Camsap3, Camta2, Capzb, Card10, Casc3, Caskin1, Cavin1, Cd63, Cdc42bpg, Cdc73, Cdh1, Cdk11b, Cic, Cnot3, Cobll1, Crtc2, Csnk1d, Ctdnep1, Ctdsp2, Cts6, Dctn1, Ddr1,
Dgkk, Dhcr24, Dlg5, Dlk1, Dock6, Dock8, Dot1l, Dvl3, Dynll2, Efnb1, Eif1, Eif4ebp2, Eif5b, Ell, Eln, Eml2, Eng, Etfa, Ext2, Fam219a, Fam53c, Fam98a, Farp1, Fbrs, Fbrsl1,
Fhod1, Fkbp1a, Fnbp1, Foxk1, Foxp4, Fus, Gata2, Gdi1, Gga1, Gigyf1, Git1, Gja1, Gm11407, Gm11408, Gm12191, Gm13341, GM20390, GM20721, Gm27179, Gnb1, Grb2, Hdac1, Hdac7, Hif1an, Hmgb2,
Hmgn5, Hnrnpa0, Hnrnpa2b1, Hnrnpa3, Hnrnpd, Hnrnph3, Hnrnpul2, Hspg2, Inf2, Inpp5a, Iqsec1, Itga5, Itpkb, Kdm6b, Kirrel1, Kmt2b, Lamb2, Las1l, Leng8, Llgl2, Mafg, Magel2, Map7d1, Mbd6, Mef2d,
Micall1, Mmp14, Mnt, Mpzl1, mt-Cytb, mt-Nd2, mt-Nd4, mt-Nd6, Myo18a, Nav1, Ncor2, Ndrg1, Nhsl3, Niban2, Nid2, Nisch, Sf1, Nrdc, Nucleolin, Pabpn1, Pakap, Pard6b, Parvb, Pcbp1, Pcbp2,
Pdia3, Pdia5, Per1, Pgd, Phactr4, Phf13, Phf2, Piezo1, Pigt, Pitpnb, Plagl1, Plbd2, Plekhm1, Plvap, Plxna1, Pnn, Pom121, Ppp1r13l, Proser1, Prr12, Prrc2a, Prrc2b, Ptms, Ptpn23, Tns1,
R3hdm4, Rab11b, Rab11fip3, Rab18, Rab6b, Ranbp10, Rere, Rhbdd2, Ripor1, Rnd2, Rnf44, Rnpepl1, Rpl17-ps5, Rps16-ps2, Rraga, Rsrp1, Safb, Safb2, Scaf1, Scaf4, Sema4d, Setd1a, Setd1b, Sh2b1, Shank3,
Slc40a1, Slc45a4, Slc7a5, Slc9a1, Smoc1, Smtn, Snrnp70, Spen, Srebf2, Srp68, Srrm1, Srrm2, Stau1, Stk40, Stx4a, Syna, Synb, Sypl1, Syvn1, Taf15, Tardbp, Tbc1d14, Tcf7l1, Tead3, Tmed10,
Tmem106a, Tmem94, Tnk2, Tnrc18, Tns2, Tox2, Tpcn1, Ttyh3, Ubap2, Ubb-ps, Ube2h, Ubqln2, Ulk1, Uqcrq, Vamp2, Vcp-rs, Wasf2, Wnk4, Wwc1, Wwc2, Ywhae, Zfp395, Zfp609, Zmiz1, Zmiz2
